Gene set: CPC013 VCAP 24H-s1085-10.0
Species: Homo sapiens
Database: Enrichr library LINCS L1000 Chem Pert
Set type: genes differentially expressed after treatment with a drug or compound
Resource: https://clue.io/

Up-regulated or higher (161):
PMP22, CREBBP, NR2F6, OTOF, ATRX, HLA-DRA, ABCA5, EPS8L1, CA12, AKAP9, CHRDL1, B9D2, BMP1, PPIL2, ENPP1, ACAD8, EXOG, MIS18A, LOC100499177, AGFG2, BTN2A2, ACKR5, ATP5MJ, ACAT2, CLCN4,
DNASE1L3, CALCRL, ELP4, CEP170, HSPH1, OSGIN1, NFIB, MAP3K4, CACNA1D, CFAP298, ATP6V0E1, MTMR7, PTPRF, EIF3A, RASA1, CYP39A1, ATXN10, SLCO5A1, SLC26A1, C11orf71, GADD45A, DMTN, IKBKB, TCP11L1, DPF2,
IGFBP1, SLC2A6, PCDH1, NOTCH1, CACNB2, C1QA, C1QB, EIF2D, PLEC, GHR, CHMP6, AKR1C3, ALAS1, KHDRBS3, SPAG7, APIP, ATP5F1D, BMP15, DDX52, ITGB3, LHFPL6, ASIC2, EDEM2, PRCP, LIMCH1,
CHIT1, GNB5, CERS4, PRKCQ, CDK10, ANK1, MBD2, AASS, CLASP2, PSPH, APOE, DNAH6, HCG4B, DICER1, EPHA3, AVEN, APMAP, ST3GAL6, KIF17, FRS2, FAM234B, PMPCA, PTK2B, ARF3, KAT7,
MAP2K2, EDDM3B, GTF2E2, TMEM230, CAPN10, DR1, CDK1, LAMB4, GK, LSM14A, ANP32A, GNAI3, TMEM97, CCDC144A, ALDOB, MTMR8, BZW1, TDRD3, ABCC8, ANKRA2, DPM3, STK10, GNAQ, FAS, GPD2,
CACNA1I, CCKBR, GLE1, PLS1, TMT1A, APOA1, ACAA2, RAB3GAP2, GRIK5, ZNF586, DTL, MBNL1, PRY, OPRM1, NPAS2, DNMT3L, ABCC6, CTSS, CDC14B, WASHC3, NPBWR2, EPB41L1, PAGR1, RREB1, EPS8,
DYNLL1, ADH5, FOXC2, CAV2, GDF10, ECEL1, PNLIPRP2, MELK, GLI2, DAG1, NPR2

Down-regulated or lower (176):
AASDHPPT, ACSBG1, ACSL5, ACTR5, ADCK2, ADGRE3, ADGRE5, AKT1, AMD1, AMPD3, ANKRD26, ANKRD36BP2, ANXA2P3, AOX1, APAF1, ARFGEF1, ARHGAP25, ARL4C, ART3, ASB9, ASGR1, ASIC3, ASPN, ASTE1, ATP4B,
ATP5MG, ATP5MJ, ATP6V0C, AURKA, B3GALT1, BAD, BAZ2A, BCS1L, BICD2, BLCAP, BTN3A1, C2CD2, CASP6, CBLB, CCDC81, CCNH, CD24, CDC42, CDKL5, CDKN1A, CDKN2D, CENPC, CES3, CETN3, CHCHD7,
CHIC2, CHRD, CLIC4, CLINT1, CLSPN, CLTB, CNIH1, CNOT3, CNOT6, CNOT8, CNPY2, COL5A1, COL6A1, CPSF7, CR2, CRIPT, CROCC, CRYBB2P1, CYP1A1, CYP2A7P1, DCAF6, DHDDS, DHRS2, DIAPH1, DICER1,
DNAH17, DOK4, DOT1L, DPH5, DUSP3, DYRK2, EAF2, ECPAS, EIF1, EIF3G, EML3, ENTPD4, EPHA4, ERLIN1, ETS2, FBN1, FBXO11, FERMT2, FGFR2, FUBP1, G6PC2, GABBR2, GAR1, GBX1, GLOD4,
GPATCH3, GPR137, GPR161, GRK3, GUCA2A, GYS1, GZMB, HESX1, HILPDA, HR44, ID2, IFI44L, IL17RC, IL22RA1, IL27RA, INF2, IRF5, JPT2, KARS1, KCNJ13, KCNJ14, KCNK15, KIAA0319L, KRT31, LILRA2,
LILRB3, LINC01565, LSR, LYRM1, ME2, MFNG, MOG, MYL9, MYO1F, NAV2, NIBAN1, NPAS2, NPY4R, NRCAM, NTRK3, NUP210, NUP93, OGT, OXCT1, P2RY13, PAFAH1B1, PGRMC1, PIGK, PIK3C2B, PRDX6,
PRR16, PSMG1, PTPRK, RACK1, RFX5, RIDA, RPL39L, RTN3, SEC61A2, SHB, SLC25A46, SLF2, SMNDC1, SNCA, SNTB2, SPTAN1, SRC, STEAP1B, TATDN2, TG, TIMM17B, TRAPPC6A, TUBB6, ULK2, YRDC,
ZMYM2
